Organism: Homo sapiens
Source: Harmonizome dataset LINCS L1000 CMAP Chemical Perturbation Consensus Signatures
Set type: small molecule perturbation
Association: gene-small molecule associations by differential expression of gene following small molecule perturbation
Measurement: gene expression by L1000 assay

Increased expression (259):
RPIA, EEF1A1, KLK10, SCARB1, BPHL, MTERF3, KLK11, SOX5, GFOD1, FN3KRP, IL18R1, ASAP2, PRKACA, RPL37A, BMP8B, ATP11B, MICA, NR1H2, CD19, PCYT2, CPQ, KLRF1, DIAPH2, ECHDC2, TMEM8B,
RNASET2, PTDSS1, SLC1A5, SEC14L4, ARIH1, ATP6V1B1, GSC2, PTP4A2, DNASE1L3, S100A6, CYP3A7, SELENBP1, ATP8A2, CD1D, CCL23, ASCC2, ITPR2, PSEN2, SV2C, TSBP1, KLC1, TTC13, MMUT, FOXO1, TXK,
GAS6, FOXN1, SIRT5, CDC14A, AVP, USP4, MAST1, DUS1L, JHY, SLC48A1, TEX261, ZSCAN31, EXTL1, HAND2, C5orf22, KCNMA1, P2RY2, PPBP, SMPDL3B, EPN3, EXT2, EIF2AK3, SUN2, NDUFV1, FEZ1,
ST3GAL4, SLAMF7, OR1A2, EPB42, CYB5R1, GCDH, CYRIA, PRKX, TBK1, ABCB9, ARF1, NTRK1, TACC1, ALDH3A2, RFNG, TBC1D17, HCP5, IGF2R, S1PR5, SERPINB6, TNFSF4, OPN3, MGST2, GUSB, PRDM8,
CYP7A1, CTBP2, TMEM121, GFRA3, TIMM22, ZNF391, ITM2B, DCBLD2, OAZ2, SHROOM2, FOXO3, PSORS1C1, CLPB, LGALS2, RPL23A, ASB6, TSPAN14, PREP, ARHGEF12, ADIPOR1, SRD5A1, SOX21, MECR, FOXJ3, NHS,
ZNF358, GLO1, PRR15L, LIF, BIK, VAMP3, PPT1, ARHGAP22, RNF8, DPYSL3, HIVEP1, FECH, PPIEL, TMSB10, INTS8, MAGEC3, LTK, SEC14L3, PLAAT3, RMDN3, IL7R, NEO1, SH3YL1, CNPY3, LRPPRC,
SIRT2, ENDOG, PKN1, CDH4, HGFAC, NID1, PRPF19, HLA-A, SGSH, ONECUT2, SCAMP2, RAP1B, NPBWR2, LYPD1, POU3F3, DHX34, GPATCH2, RNF123, ZNF83, ABCA5, SLC38A12, CD302, CEP131, FCGRT, FGR,
CSF3, API5, FBXO7, KCTD3, MYBL1, ANAPC5, EHD4, ATG3, DPM3, NRGN, CD320, THOC1, ESM1, USP48, GRHL2, ADRB2, FBXL4, CLIC5, FBXO28, PLOD3, SLC25A10, VPS37C, NEDD9, ZNF787, PI3,
ZNF304, TBC1D9, TSPAN8, GADD45A, PRSS8, EPB41L4A, TES, PRPF31, TRMT1, NCDN, TMEM109, RNF208, TBC1D30, TGOLN2, B3GAT3, ZRSR2, RNF144A, THADA, PPP1CC, FZD9, RPL28, RNF5, PRF1, GATA1, AOAH,
DOCK4, GMPR, RPS6KC1, EFNA2, HS3ST3A1, PAPOLG, AHSP, EIF4A2, PICALM, OTUD4, PBRM1, XRCC6, POGLUT1, CLOCK, BRAP, MAP4K5, NARS1, C2, BTD, FRAT1, TMEM184B, SHH, CD46, SPTA1, ROBO4,
TTC38, ICAM3, PPP1R26, MRPS10, MYH15, PLK2, TMEM97, SHTN1, CC2D1A

Decreased expression (297):
ATP5PO, VIPR2, IFT22, PDZK1, EPHB4, STARD13, S100A4, MAGEA10, SLC5A5, PEX12, POLG2, SH2D1A, ODAD2, COPZ2, SLC35G2, CACNB4, ZC4H2, CRB1, FBLN2, ITPR1, SERTAD3, DNAAF11, SYCP1, LPAR2, EYA3,
PRDM12, ETHE1, WDR55, OR1F1, SEC23IP, GRM6, TXNL4B, MKRN3, NXF2, CEP41, TTC33, COL1A1, SOSTDC1, ARHGEF38, CEACAM4, EPCIP, ZNF816, TDRD12, NXT2, CFAP74, GMIP, PRPF38B, CCNH, YAF2, FOXC1,
IFNA17, DGCR11, CDKL3, SLC66A3, TMEM143, ARID3A, TCEAL9, RPA3, FHOD1, DNAJC15, CDK7, NIT1, FCAR, INPP5A, SLC7A6, ANKRD17, GABRD, CD5, TIGAR, PTPRO, SERHL2, CCNP, HOXC11, DHRS2, N4BP3,
DPY19L2P2, NDUFB3, ALDH18A1, DLGAP1, CHIT1, KDM8, GDF9, FKBP4, ATP8B2, ARL14, TAF9, BAHCC1, ERC1, CHGB, LRRC37A4P, BPTF, HIBCH, IL9R, LSM8, SDHAF3, OLAH, PDCD6, NPHS2, ZNF423, NAP1L3,
RASA4, PDS5B, TRIM9, FGF1, TRANK1, RNF185, ARL3, IQGAP2, CALU, MIR9-1HG, PHC1, SS18L2, HSPA14, OR5I1, DYNC2I1, AGTR2, DUSP2, TLK1, ENTPD1, CD99, CCL22, TARBP2, TMEM267, SIRT6, ACVR2B-AS1,
ELN, TSPO, DGKG, CHRNA6, LRP2, CFAP69, PSME3IP1, SDAD1, ASPN, PCDHA9, APAF1, MAGEA12, DUSP10, MAIP1, JAM2, SPP1, ZNF43, LGI2, BBOF1, FBXL14, CETN1, ZNF493, CACNG5, TRIB3, CTSC,
ADIPOQ, NEU3, NIF3L1, SEC61G, MIR124-1HG, COQ9, TMEM135, DYRK4, SOS1, GPATCH4, CYLC1, SEM1, INA, DNAJA2, ZNF107, RND2, LRRC32, FHL1, TNFRSF8, PKDREJ, TPBG, NDUFAF5, CACNA1G, LRRN3, CCL17,
RPS10, OSGEPL1, H2BC3, RPH3A, PLIN1, NUDT18, XPC, GCG, DHRS9, ZFP37, PCDHA2, ZNF207, DIPK2B, CCND2, DLX6, MXRA8, CHST5, PKD2L1, KCNJ14, H2AC14, POU4F2, LIMD1, CLEC2D, MIS18A, BFAR,
TNFAIP1, CPEB1, MPC2, MCCC2, CCDC177, H2AC13, UNC5B, ADK, SLC1A3, TAF7, LYRM2, AP3B1, ADAMTS12, MN1, LOX, GRIA2, G3BP2, MSR1, LAIR1, ID2, IL12A, ZFP30, BEX1, GCK, PMFBP1,
MAPK10, HAND1, MAGEA4, CTRB2, MARCHF3, ELAC1, TRIM5, STK10, MXRA5, ATG12, TSPYL4, XRCC2, PIK3R1, HTR2B, BICDL1, AQP1, HTR1E, PDE3B, ZMYND11, EYA1, GPR85, OAS1, ZNF292, TAT, RRH,
PKD1, TMEM50B, IKZF2, LUZP2, PAMR1, PAXIP1, ALPG, IPO13, MADCAM1, NXPH4, IFIT2, COL15A1, NLRP1, NPY6RP, STRADA, PCDHGA10, BBIP1, STRN3, ARHGAP24, RAB5IF, ZNF334, IFNA4, DNAJA4, XRCC4, ATP1A2,
WNT2B, ROR2, HSPE1, KCNJ16, SFXN1, ODAM, BET1, CCR5, PPID, SLC2A3, SLC25A12, FRY, ATXN2, MAGEA3, CCT8L2, RFX3, GRB7, KRIT1, SYNDIG1, DENND6B, MED31, PNLIPRP1

Set: BRD-K79829201
